Set: Pravastatin (sodium)_A549
Species: Homo sapiens
Database: Harmonizome dataset Tahoe Therapeutics Tahoe 100M Perturbation Atlas
Description: Pravastatin (sodium) perturbation in A549 cell line (Tahoe Therapeutics)
Set type: drug perturbation
Association: gene-drug perturbation associations by differential expression of gene following drug perturbation
Measurement: gene expression by RNA-seq

Increased expression (100):
- SMAD3 (SMAD family member 3)
- MT2A (metallothionein 2A)
- RPLP1 (ribosomal protein lateral stalk subunit P1)
- NAP1L1 (nucleosome assembly protein 1 like 1)
- RPS19 (ribosomal protein S19)
- ITGB1 (integrin subunit beta 1)
- ASPH (aspartate beta-hydroxylase)
- RPS12 (ribosomal protein S12)
- RPS6 (ribosomal protein S6)
- RPL23 (ribosomal protein L23)
- FTL (ferritin light chain)
- RPL37A (ribosomal protein L37a)
- DGKD (diacylglycerol kinase delta)
- RPS17 (ribosomal protein S17)
- HNRNPA2B1 (heterogeneous nuclear ribonucleoprotein A2/B1)
- RPS3 (ribosomal protein S3)
- RPL26 (ribosomal protein L26)
- RPS8 (ribosomal protein S8)
- ABTB2 (ankyrin repeat and BTB domain containing 2)
- HSP90AA1 (heat shock protein 90 alpha family class A member 1)
- FMNL2 (formin like 2)
- HSP90AB1 (heat shock protein 90 alpha family class B member 1)
- IMMP2L (inner mitochondrial membrane peptidase subunit 2)
- TOP1 (DNA topoisomerase I)
- PTPRJ (protein tyrosine phosphatase receptor type J)
- PLOD2 (procollagen-lysine,2-oxoglutarate 5-dioxygenase 2)
- TOP2A (DNA topoisomerase II alpha)
- PTMA (prothymosin alpha)
- ARHGAP26 (Rho GTPase activating protein 26)
- MYH9 (myosin heavy chain 9)
- RPL31 (ribosomal protein L31)
- NPM1 (nucleophosmin 1)
- RASA2 (RAS p21 protein activator 2)
- RACK1 (receptor for activated C kinase 1)
- VEZT (vezatin, adherens junctions transmembrane protein)
- FAM107B (family with sequence similarity 107 member B)
- CRIM1 (cysteine rich transmembrane BMP regulator 1)
- NRIP1 (nuclear receptor interacting protein 1)
- RPS24 (ribosomal protein S24)
- SPAG9 (sperm associated antigen 9)
- OGA (O-GlcNAcase)
- PDE10A (phosphodiesterase 10A)
- RPS27A (ribosomal protein S27a)
- NUP58 (nucleoporin 58)
- BHLHE40 (basic helix-loop-helix family member e40)
- RPS4X (ribosomal protein S4 X-linked)
- LUC7L3 (LUC7 like 3 pre-mRNA splicing factor)
- SOD2 (superoxide dismutase 2)
- ECT2 (epithelial cell transforming 2)
- SET (SET nuclear proto-oncogene)
- USP3 (ubiquitin specific peptidase 3)
- GLS2 (glutaminase 2)
- ANKRD11 (ankyrin repeat domain 11)
- UBA6 (ubiquitin like modifier activating enzyme 6)
- AKAP12 (A-kinase anchoring protein 12)
- ARL5B (ARF like GTPase 5B)
- RPL18 (ribosomal protein L18)
- ATP13A3 (ATPase 13A3)
- RPL4 (ribosomal protein L4)
- ADAM9 (ADAM metallopeptidase domain 9)
- IRAK2 (interleukin 1 receptor associated kinase 2)
- PNISR (PNN interacting serine and arginine rich protein)
- DNAJC5 (DnaJ heat shock protein family (Hsp40) member C5)
- MCL1 (MCL1 apoptosis regulator, BCL2 family member)
- RPS2 (ribosomal protein S2)
- EREG (epiregulin)
- AGFG1 (ArfGAP with FG repeats 1)
- DENND1A (DENN domain containing 1A)
- RPLP2 (ribosomal protein lateral stalk subunit P2)
- PALM2AKAP2 (PALM2 and AKAP2 fusion)
- DDIT4 (DNA damage inducible transcript 4)
- RPL19 (ribosomal protein L19)
- TAF15 (TATA-box binding protein associated factor 15)
- UACA (uveal autoantigen with coiled-coil domains and ankyrin repeats)
- SHB (SH2 domain containing adaptor protein B)
- TPT1 (tumor protein, translationally-controlled 1)
- ALDH1A1 (aldehyde dehydrogenase 1 family member A1)
- ANKRD33B (ankyrin repeat domain 33B)
- NUCKS1 (nuclear casein kinase and cyclin dependent kinase substrate 1)
- PDK3 (pyruvate dehydrogenase kinase 3)
- BZW1 (basic leucine zipper and W2 domains 1)
- RUNX1 (RUNX family transcription factor 1)
- COXFA4L3 (cytochrome c oxidase associated subunit FA4L3)
- OLA1 (Obg like ATPase 1)
- HIF1A (hypoxia inducible factor 1 subunit alpha)
- RPL9 (ribosomal protein L9)
- FGD6 (FYVE, RhoGEF and PH domain containing 6)
- RTN4 (reticulon 4)
- WWOX (WW domain containing oxidoreductase)
- MYL6 (myosin light chain 6)
- RRM2 (ribonucleotide reductase regulatory subunit M2)
- RICTOR (RPTOR independent companion of MTOR complex 2)
- TMSB4X (thymosin beta 4 X-linked)
- NCKAP1 (NCK associated protein 1)
- MYOF (myoferlin)
- CBX3 (chromobox 3)
- SLC25A37 (solute carrier family 25 member 37)
- KLF6 (KLF transcription factor 6)
- UQCRB (ubiquinol-cytochrome c reductase binding protein)
- RPL27 (ribosomal protein L27)

Decreased expression (100):
- IGFBP3 (insulin like growth factor binding protein 3)
- GAPDH (glyceraldehyde-3-phosphate dehydrogenase)
- NDRG1 (N-myc downstream regulated 1)
- PDE4D (phosphodiesterase 4D)
- PABPC1 (poly(A) binding protein cytoplasmic 1)
- FTH1 (ferritin heavy chain 1)
- EFNA5 (ephrin A5)
- ACTG1 (actin gamma 1)
- CA12 (carbonic anhydrase 12)
- PAPPA (pappalysin 1)
- IGFBP4 (insulin like growth factor binding protein 4)
- HSPA5 (heat shock protein family A (Hsp70) member 5)
- P4HB (prolyl 4-hydroxylase subunit beta)
- PHLDB2 (pleckstrin homology like domain family B member 2)
- GOLGB1 (golgin B1)
- ANXA2 (annexin A2)
- EGFR (epidermal growth factor receptor)
- EHBP1 (EH domain binding protein 1)
- ZCCHC7 (zinc finger CCHC-type containing 7)
- HSP90B1 (heat shock protein 90 beta family member 1)
- ZBTB20 (zinc finger and BTB domain containing 20)
- RNF213 (ring finger protein 213)
- ARIH1 (ariadne RBR E3 ubiquitin protein ligase 1)
- MDM2 (MDM2 proto-oncogene)
- GFPT1 (glutamine--fructose-6-phosphate transaminase 1)
- MYO1E (myosin IE)
- MYADM (myeloid associated differentiation marker)
- EIF1 (eukaryotic translation initiation factor 1)
- CD55 (CD55 molecule (Cromer blood group))
- MON2 (MON2 regulator of endosome-to-Golgi trafficking)
- AKR1C2 (aldo-keto reductase family 1 member C2)
- HDLBP (high density lipoprotein binding protein)
- RAI14 (retinoic acid induced 14)
- KRT81 (keratin 81)
- RND3 (Rho family GTPase 3)
- AKAP9 (A-kinase anchoring protein 9)
- IQGAP1 (IQ motif containing GTPase activating protein 1)
- RAB1A (RAB1A, member RAS oncogene family)
- JMJD1C (jumonji domain containing 1C)
- CANX (calnexin)
- MAP1B (microtubule associated protein 1B)
- EGR1 (early growth response 1)
- SEC31A (SEC31 homolog A, COPII component)
- ABL2 (ABL proto-oncogene 2, non-receptor tyrosine kinase)
- POTEF (POTE ankyrin domain family member F)
- HMGA1 (high mobility group AT-hook 1)
- COPB1 (coat protein complex I subunit beta 1)
- KCTD9 (potassium channel tetramerization domain containing 9)
- LDHA (lactate dehydrogenase A)
- TANC2 (tetratricopeptide repeat, ankyrin repeat and coiled-coil containing 2)
- GOLGA4 (golgin A4)
- CLTC (clathrin heavy chain)
- CALU (calumenin)
- ANKIB1 (ankyrin repeat and IBR domain containing 1)
- IARS1 (isoleucyl-tRNA synthetase 1)
- MORF4L2 (mortality factor 4 like 2)
- WASF2 (WASP family member 2)
- ACBD3 (acyl-CoA binding domain containing 3)
- USP34 (ubiquitin specific peptidase 34)
- IGF1R (insulin like growth factor 1 receptor)
- ATP1B1 (ATPase Na+/K+ transporting subunit beta 1)
- NRP1 (neuropilin 1)
- FNIP1 (folliculin interacting protein 1)
- LOC112694756 (uncharaterized LOC112694756)
- RHCG (Rh family C glycoprotein)
- CCDC88A (coiled-coil and HOOK domain protein 88A)
- CLINT1 (clathrin interactor 1)
- EEF2 (eukaryotic translation elongation factor 2)
- SPTBN1 (spectrin beta, non-erythrocytic 1)
- MYO9A (myosin IXA)
- GLG1 (golgi glycoprotein 1)
- MAP1LC3B (microtubule associated protein 1 light chain 3 beta)
- ZNF609 (zinc finger protein 609)
- CD99 (CD99 molecule (Xg blood group))
- OSMR (oncostatin M receptor)
- GOSR1 (golgi SNAP receptor complex member 1)
- ANKHD1 (ankyrin repeat and KH domain containing 1)
- COPA (coat protein complex I subunit alpha)
- PARD3 (par-3 family cell polarity regulator)
- MAP4 (microtubule associated protein 4)
- TNS3 (tensin 3)
- VDAC1 (voltage dependent anion channel 1)
- ZSWIM6 (zinc finger SWIM-type containing 6)
- ADM (adrenomedullin)
- GLIS3 (GLIS family zinc finger 3)
- TCF12 (transcription factor 12)
- EIF2AK2 (eukaryotic translation initiation factor 2 alpha kinase 2)
- ZMYND8 (zinc finger MYND-type containing 8)
- SERPINE1 (serpin family E member 1)
- AHNAK2 (AHNAK nucleoprotein 2)
- PARP14 (poly(ADP-ribose) polymerase family member 14)
- NF1 (neurofibromin 1)
- LPGAT1 (lysophosphatidylglycerol acyltransferase 1)
- PTGS2 (prostaglandin-endoperoxide synthase 2)
- RIN2 (Ras and Rab interactor 2)
- FBXO11 (F-box protein 11)
- ASAP1 (ArfGAP with SH3 domain, ankyrin repeat and PH domain 1)
- CSGALNACT1 (chondroitin sulfate N-acetylgalactosaminyltransferase 1)
- MKLN1 (muskelin 1)
- PRKCA (protein kinase C alpha)
